Organism: Homo sapiens
Source: CM4AI KOLF21J CRISPRi Gene Perturbation Atlas, Harmonizome

Up-regulated genes (186):
AADACL4, ACSL5, ACTL10, ADAMTS12, ADCY4, ADRA1B, ALDH8A1, ALPK2, AMT, ANKRD1, ANKRD55, ANO10, ANXA1, ANXA13, ARG1, ARR3, ATP1A4, BAIAP3, BEX1, BRD3OS, BSND, C1QA, CA6, CACUL1, CARD9,
CBLIF, CBLN3, CDC37, CDH10, CHRNB3, CIMIP3, CLDN34, CNNM4, COLEC10, CORO6, COX6A1, CPHXL, CPHXL2, CPLX4, CRNKL1, CRX, CYP2F1, DCAF4L1, DERL3, DGCR6L, DKK2, DLX2, DOK3, DZIP1, EPN3,
ERAS, EVPLL, EXOC3L1, F2RL3, FGL1, FGR, FRK, GABRA6, GATA2, GBX1, GCSAML, GFM2, GLT6D1, GOLGA8R, GPD1, GPRC5A, GYPB, HES2, HNF1A, HNRNPM, IFT140, IGIP, IHO1, IL10RB, IL12A,
IL9R, ITGAM, ITGB3, ITGB7, ITGBL1, ITPRIPL1, JAKMIP2, KCNJ10, KCNS1, KLRF1, KRT80, LAMC3, LASP1NB, LCN1, LDHC, LGALS12, LOC124901449, LOC124903233, LTB, LTB4R2, LVRN, MAGEA2, MANEA, MRC1, MSL2,
MUC20, MUC6, NECTIN2, NFYB, NLRC4, NOX1, NPC1L1, NPPA, NRN1, NTN5, OR14A16, OR9H1, OR9Q1, PALMD, PAPPA2, PCDHB8, PDCL2, PEX12, PHOX2A, PITX3, PLA1A, PLEKHA5, PLGLB2, PLPP4, PLVAP,
PLXNB2, PNMA6F, POF1B, PPP1R3D, PTGR1, QRFP, QTGAL, RASA1, RASSF10, RFX4, RNF227, ROM1, ROS1, RPL37A, RUSF1, S100A14, SDHAF1, SECTM1, SERINC4, SERPINA11, SHOX2, SIRT3, SLC22A14, SLC25A16, SLC35C1,
SLC66A2, SLC6A17, SLC6A7, SMIM43, SQOR, SRMS, SRSF6, SSTR1, STPG3, TARM1, TBC1D10B, TBC1D23, TEK, TLR4, TMEM176A, TMEM184A, TMEM212, TMPRSS6, TPSD1, TRIM50, TRMT11, TSPYL4, TSSK4, TUBA3D, TUBAL3,
VDAC3, VPS29, WNT4, XCR1, XKRX, ZAR1, ZNF143, ZNF474, ZNF648, ZNF695, ZSCAN2

Silenced gene: ZNF525
